Set: CPC012 PC3 24H-12k-613s-10.0
Species: Homo sapiens
Database: Enrichr library LINCS L1000 Chem Pert
Set type: genes differentially expressed after treatment with a drug or compound
Resource: https://clue.io/

Up-regulated or higher (49):
- ADCYAP1 (adenylate cyclase activating polypeptide 1)
- ADH5 (alcohol dehydrogenase 5 (class III), chi polypeptide)
- AP1S1 (adaptor related protein complex 1 subunit sigma 1)
- ARF6 (ARF GTPase 6)
- ASRGL1 (asparaginase and isoaspartyl peptidase 1)
- ATXN10 (ataxin 10)
- BTF3P11 (basic transcription factor 3 pseudogene 11)
- CCDC91 (coiled-coil domain containing 91)
- CEP76 (centrosomal protein 76)
- CFH (complement factor H)
- CORO1A (coronin 1A)
- CPD (carboxypeptidase D)
- CRY2 (cryptochrome circadian regulator 2)
- CTSE (cathepsin E)
- EPHX2 (epoxide hydrolase 2)
- FAM234B (family with sequence similarity 234 member B)
- FBXO9 (F-box protein 9)
- IFI44L (interferon induced protein 44 like)
- IL16 (interleukin 16)
- INO80B (INO80 complex subunit B)
- ITSN1 (intersectin 1)
- KAZALD1 (Kazal type serine peptidase inhibitor domain 1)
- KAZN (kazrin, periplakin interacting protein)
- KCNJ5 (potassium inwardly rectifying channel subfamily J member 5)
- KCNMA1 (potassium calcium-activated channel subfamily M alpha 1)
- L1CAM (L1 cell adhesion molecule)
- LAMP2 (lysosome associated membrane protein 2)
- LEPR (leptin receptor)
- LILRB3 (leukocyte immunoglobulin like receptor B3)
- LY75 (lymphocyte antigen 75)
- MSX1 (msh homeobox 1)
- NCK1 (NCK adaptor protein 1)
- NRXN2 (neurexin 2)
- OSBPL7 (oxysterol binding protein like 7)
- PKLR (pyruvate kinase L/R)
- PLCE1 (phospholipase C epsilon 1)
- PLEKHH3 (pleckstrin homology, MyTH4 and FERM domain containing H3)
- PNLIPRP2 (pancreatic lipase related protein 2 (gene/pseudogene))
- POU4F3 (POU class 4 homeobox 3)
- PRPF18 (pre-mRNA processing factor 18)
- PTMA (prothymosin alpha)
- RB1 (RB transcriptional corepressor 1)
- RPL18 (ribosomal protein L18)
- SLC27A3 (solute carrier family 27 member 3)
- SMYD3 (SET and MYND domain containing 3)
- TANC2 (tetratricopeptide repeat, ankyrin repeat and coiled-coil containing 2)
- TMEM161A (transmembrane protein 161A)
- ZNF329 (zinc finger protein 329)
- ZNF407 (zinc finger protein 407)

Down-regulated or lower (16):
AGPAT4 ALDH4A1 AMBN BABAM2 CCDC92 CDV3 CIB2 COMT DEPDC5 DOK4 DUSP3 MAPKAPK2 RAI14 RETREG2 TFDP1 ZNF91
